Set: MCF7 MK-5108 1ΜM 24H
Species: Homo sapiens
Database: Enrichr library Sciplex Drug Perturbation Signatures 2025
Set type: genes differentially expressed after treatment with a drug or compound
Resource: https://jaspar.elixir.no/

Up-regulated or higher (500):
RRM2B, PSMA7, PREX1, SPTBN1, TJP2, EHD1, DNMBP, TET2, SUPT20H, TPX2, MAL2, THSD4, LOC102724023, UGGT2, PARD6B, GRAMD1A, RPL30, ADAM10, GAN, PIP5K1A, UBAC2, KIAA1217, VCL, YTHDC2, SLC7A2,
NCOA3, RPUSD3, PPM1E, MAN1A2, USP32, EPRS1, HIPK2, ZMYND8, FTH1, TNFAIP8, HIF1A, SINHCAF, B4GALT1, JMJD8, SPINT2, UGCG, MRTFA, AEBP2, ARIH1, PFDN1, RANBP17, SEMA3C, RPS5, CTBP2, ARPC2,
DNAJC3, RPL32, PLCB4, RPL37A, GPC6, PRKX, KCNK6, EPN2, SYNJ2BP, PPP1R3D, CTNNA1, PCLO, UGDH, PTPRK, HMGN1, NAV1, MYO10, RBMS1, SETD5, ERCC6L2, RPL35A, RNF115, CASK, AREG, EEIG1,
LAMTOR1, ECE1, FOS, RPS9, CCND1, VEZF1, PHACTR4, NAA35, REV3L, VPS72, RPL4, SPPL3, ABHD11, USP34, TMED4, RPS8, RMDN1, GREB1, DNM2, RPS20, TOP2B, LRP1B, RUNX1, OSBPL10, ZNF91,
SMAD3, MED13L, AAK1, NPEPPS, MALRD1, ITGAV, RAB1A, SMARCC1, KSR1, JUP, SESN1, CREB3L2, H3-3B, ARFGEF2, CYB561, CLTB, SEPTIN9, NOS1AP, MAST4, RPS11, ORAI1, TMEM120B, SKIL, SNX14, MED13,
RPL10A, DNASE1, DDB2, CXXC5, ZNF611, FRMD8, INPP4B, RPL19, RPS27, SERINC5, RHOD, PFN1, METTL8, TPM1, RPS12, SPTSSB, FNIP1, MZT2B, BASP1, EYA2, YWHAZ, HNRNPA2B1, RPS3, SIL1, ENSA,
EIF3H, ERBB4, TAF4, EIF2AK3, DAAM1, PAN3, CRK, STK40, PTPRG, PBX1, ABLIM1, PGPEP1, MRPS18B, PPM1D, CD24, FAM117B, PPM1L, PRICKLE2, OCLN, GDF15, TMPRSS4, SGMS1, XIAP, KDM5B, UBE2D2,
RPS6, TAX1BP1, KPNA6, VMP1, KYNU, RPS23, WWP1, PLD3, TBL1XR1, TASOR2, SECISBP2L, NCOA4, HERC4, CENPB, ABCC1, LMNA, NHS, GULP1, ANXA2, SYNPO2, ERBIN, KLF6, NEDD9, CAPZB, POFUT3,
SHANK2, WDPCP, CLDN3, USP8, H1-10, ARID4B, DDX5, SMURF1, CAMK1D, RPL7A, PCSK6, MBD5, WSB1, KATNIP, XPO1, BSG, HDGF, SUCO, SLC25A24, RYK, KANSL1, BTBD9, RAB10, PPP3CA, SBNO1,
TMOD3, SDK1, NRAS, TXNRD1, AP1G1, CUL2, ST3GAL1, ANKRD17, EPHA4, NHERF1, ITPKC, ALDH5A1, MRPL13, POGZ, BCKDHB, POMT2, SULF2, TRIO, ADNP, SLC38A1, N4BP3, TM7SF3, SARS2, RIC1, MYH9,
UBA1, MDM2, RPSA, SCCPDH, ST8SIA4, RNF19A, BCAS3, EGR1, FOXO3, MARCKSL1, CNNM2, EEF1A2, EMCN, PPFIBP1, RSU1, UBA52, HELZ, SGCG, EZR, ZDHHC7, MAVS, SEC16A, DSPP, RALGAPA1, ZNF652,
BPTF, PSME4, LTAP1, RGS6, MAP4K3, UBE2B, AAGAB, S100A11, ELAPOR1, BAG1, FERMT2, SLC43A2, RALY, ACTG1, RAB7A, MACC1, NOL10, PPP2R2C, TOB1, KTN1, RPS18, SHISA9, CEMIP2, ARHGAP12, ELOF1,
RLF, DNPEP, ATP6V1D, KLF7, ABAT, TEAD1, ARTN, PABPC1, MTPN, IGSF1, MYO1B, PSMF1, OXSR1, WDR43, GRINA, TNFRSF10B, DLGAP4, KCND3, GAB2, ATP2B4, YAP1, CLSTN1, POTEF, WDR26, RAB3GAP1,
ASCC3, PDLIM1, PAWR, RPS21, KAZN, ZFP36L1, TJP1, HOMER1, POLR2A, MIDEAS, NUFIP2, CNKSR3, ZNF609, ZNF33B, TM7SF2, TMED10, LUC7L3, NXNL2, CUL7, RAB31, FGF13, SLC2A4RG, EPB41L5, SNX29, NRBP1,
FMN1, VAMP2, ZNF785, NEBL, RPL18A, TPM4, ASXL2, RYBP, RPL36, EEF2, MLLT3, BRWD1, CHD7, ERC2, AURKA, STARD10, RHOC, OST4, CEP95, MAP2K1, MARK3, L2HGDH, BRF1, SFMBT2, RPL22,
SYTL2, CA12, PRR11, VTI1A, MTR, OSBPL8, ARFGEF1, EMC3, VAV2, PHPT1, POLH, DMXL2, ZNF217, RPS2, NALF1, PRSS8, ATL3, SUSD6, MGLL, ANAPC5, TSC22D2, MREG, MTM1, PHYKPL, TPM3,
PDCD4, PSEN1, RPL5, RPL29, SPTAN1, KMT5B, RPL12, UBR5, LEKR1, SLC20A2, RPL15, CLDN4, TUFT1, ATXN1, ABCA12, APPBP2, PIK3R1, SLC39A11, PAFAH1B1, LARP4B, IDH3G, MIPOL1, PATJ, BAX, SASH1,
PRR14L, CDPF1, STC2, VPS52, TMSB10, MAP3K13, PXDN, INTS1, SRFBP1, SENP5, ORMDL2, KDM4B, USP3, CTNND2, PTPN2, BCL2L1, TAOK1, MIPEP, ABTB2, TMEM51, RAB11FIP1, GPR157, ABHD17B, GSK3B, SNX6,
TNKS2, PPP4R3A, ELOVL2, BIRC6, DSTN, ZSWIM6, MLPH, RHPN2, LARP1, LOXL2, MYOF, MAP4, BRMS1L, ARL15, LARP4, PTPN1, ETFA, LONRF2, GTPBP4, PTPRE, PPP6R3, WDR70, SLC7A6, GPRC5A, ACTR3,
SMIM14, HECW2, CAPN2, DLC1, YY1, UBE2H, DOCK1, PTBP3, WEE1, MBOAT1, PTPN3, ATF7IP2, NRIP1, RPL11, WDR45B, GTF2I, UBTD1, ZMAT3, MAPKAPK2, RPLP1, MYO1E, CDC42BPB, DYRK1A, IMMP2L, GPHN

Down-regulated or lower (499):
AARS1, ABCC5, ABL1, ACACA, ACBD6, ACER3, ACLY, ADAMTS19, ADCY1, ADIPOR2, AFAP1, AGGF1, AGO2, AGR2, AHI1, AK1, AKAP1, AKAP9, AKR7A2, ALCAM, ALMS1, ANKRD11, ANKRD27, ANKS1A, ANKS1B,
ANLN, ANP32B, AOPEP, APBB2, APOLD1, ASAP1, ASAP2, ASH1L, ASPM, ATAD2, ATF7IP, ATP1A4, ATP1B1, ATP5F1B, ATP6V0E1, ATP9A, ATXN2, ATXN7L1, AVL9, BARD1, BAZ2A, BCAS4, BICDL1, BLTP1, BMERB1,
BMP7, BRCA1, BRCA2, BRI3BP, BRIP1, BRK1, BTBD7, CA4, CABIN1, CADM1, CALCR, CALR, CAMSAP2, CASP8AP2, CBL, CBX1, CBX5, CCSER1, CCSER2, CD164, CD276, CD47, CDK17, CDK5RAP2, CDT1,
CDYL, CENPF, CENPP, CEP128, CEP350, CHCHD3, CHD1, CHD6, CHD8, CHEK2, CHLSN, CLASP1, CLASP2, CLIC1, CLPTM1, CMIP, CMSS1, CNOT4, CNPY3, COA1, COPB2, COX6C, CPA6, CREB1, CRYBG1,
CSAD, CSE1L, CSNK1D, CSNK2A2, CST3, CSTPP1, CTSA, CTSD, CUEDC1, CYB5B, CYBA, CYP1B1, CYRIB, DCPH1, DDI2, DDX46, DENND1A, DHCR7, DHDDS, DHTKD1, DHX40, DIAPH1, DIAPH2, DIP2C, DNAJB14,
DNAJC1, DNASE2, DNMT1, DSCAM, DST, DTD1, DTNBP1, DUS2, EDEM3, EEA1, EEF1D, EHBP1, EHMT1, EIF2AK1, EIF2AK2, EIF3B, EIF3G, EIF4G1, EIF4G3, ELF2, ELOVL6, ELP2, ENO1, EPHA7, ERBB3,
ESR1, EVL, EXOC6B, EZH2, FAM193A, FANCA, FANCC, FANCD2, FANCI, FBP1, FBXL17, FBXO28, FCHSD2, FDPS, FGD4, FGF12, FLNB, FOXP1, FTO, GALK2, GALNT1, GANAB, GAPDH, GAPVD1, GATA3,
GATAD2A, GDI2, GFRA1, GLCCI1, GLG1, GMPS, GNAS, GNGT1, GNPDA1, GOLGA4, GPATCH1, GPATCH8, GPR107, GPR137C, GREB1L, GRHL2, GRIPAP1, GSE1, GTF2F2, GTF3C1, H2AX, HACD3, HDAC2, HIP1, HIPK1,
HM13, HMCN1, HNRNPF, HOOK2, HS6ST1, HSPA8, HSPB1, HUWE1, IDH2, IFI27, IFI6, IFITM3, IGF1R, ILRUN, INSIG1, ITPRID2, KDELR2, KDM2A, KDM2B, KIF22, KNTC1, KPNB1, KRT18, LANCL2, LAPTM4B,
LARGE1, LCORL, LGALS3BP, LGR4, LIN52, LITAF, LLGL2, LOC112694756, LRCH1, LRCH3, LRIF1, LRP8, LSM14A, MACO1, MACROD2, MAML3, MAN2A1, MAP3K20, MAP3K4, MARCHF6, MASTL, MBOAT7, MBTD1, MCM10, MDGA2,
MECOM, MEF2A, MEIS1, MELK, MICU1, MKI67, MMS22L, MPHOSPH9, MROH1, MSH2, MSI2, MTHFD1, MTMR4, MUC1, MUSK, MYO15B, MYO1D, MYO9A, MYO9B, MZT2A, N4BP2L2, NAA15, NAA25, NAALADL2, NBEA,
NCAM2, NCAPD2, NCAPG2, NCKAP5, NELFCD, NEO1, NFATC2IP, NHSL1, NLK, NMD3, NOL11, NR2F2, NRCAM, NRG3, NSD1, NSD2, NT5C2, NT5C3A, NT5DC1, NUCKS1, NUDC, NUDCD3, NUMA1, NUP188, NUP205,
NUP210, NUP214, OGDH, OS9, PACS1, PACSIN2, PARD3, PARK7, PARP14, PBX3, PCGF6, PCNA, PCNT, PDE8A, PDXK, PHF3, PHTF2, PKP4, PLCB1, PLOD3, PLXDC2, PMEPA1, POLA1, POLE, POLK,
PPA2, PPCDC, PPIL2, PPP1R12A, PRKAR1A, PRKCSH, PRKDC, PRKRIP1, PRMT2, PRRC2A, PRSS23, PSMB4, PSMD5, PTCD3, PTGES2, PTGES3, RAB30, RAB6A, RABGAP1L, RACK1, RAD18, RAD51B, RASA2, RBBP7, RBL1,
RBM10, RBPJ, RBPMS, RC3H2, RFWD3, RFX3, RIMS2, RMND1, RNF121, RNF149, RNF216, RPN1, RPRD2, RPS13, RPS27A, RPS6KB1, RRBP1, RRM1, SACK1B, SBF2, SCAF11, SCD, SCUBE2, SEC11A, SENP7,
SEPTIN7, SERPINA3, SETDB1, SETX, SF1, SF3B3, SH3D19, SIAH2, SIN3A, SIPA1L1, SKA2, SLC1A5, SLC24A3, SLC25A13, SLC25A5, SLC35F5, SLC39A6, SLC3A2, SLC44A1, SMG6, SMIM44, SMURF2, SMYD3, SND1, SNRPD2,
SORT1, SOS1, SOS2, SPATS2, SPG7, SPIDR, SREBF2, SSBP2, SSH2, STAG2, STAU1, STIM1, STK10, STK24, STOX2, SUPT16H, SYNE2, SYPL1, TAGLN2, TANC2, TBL1X, TCF12, TCF20, TCF7L2, TFF1,
TGOLN2, THRAP3, THRB, TLN1, TLN2, TM9SF4, TMBIM6, TMCC1, TMEM116, TMEM135, TMEM184B, TMPO, TMTC2, TNRC18, TNRC6A, TOMM70, TOP2A, TOP6BL, TOPBP1, TP53BP1, TPI1, TPR, TRERF1, TRIM27, TRIM33,
TRIM37, TRIM56, TRIR, TRPM7, TTC6, TTF2, TUBA1C, TUBB, TUBB4B, TUFM, UBB, UBC, UBE3C, UEVLD, UGGT1, USP15, USP37, VAPB, VDAC2, VKORC1L1, VPS41, VTA1, WAPL, WDHD1, WNT7B,
WRN, WWOX, XPO4, XPO7, XRCC4, XRCC6, YWHAQ, ZBTB35, ZBTB4, ZC3H4, ZC3H7B, ZCCHC7, ZDHHC12, ZDHHC20, ZFP30, ZHX2, ZMYM2, ZMYND11, ZNF335, ZNF718, ZNF804B, ZNF83, ZNRF3, ZRANB3
